Organism: Homo sapiens
Source: PROGENy, top 500 responsive genes
Method: consensus signature learned from many pathway perturbation experiments; genes are ordered by significance

Genes that rise when the pathway is active (403):
- OAS1: weight 15.03
- HERC6: weight 8.77
- OAS3: weight 10.62
- PLSCR1: weight 8.48
- DDX60: weight 12.20
- TRIM21: weight 6.67
- SP110: weight 8.68
- RIGI: weight 12.97
- RSAD2: weight 22.90
- STAT1: weight 9.08
- IFI44: weight 12.45
- IFIT1: weight 27.85
- IFI44L: weight 18.87
- OAS2: weight 9.62
- SP100: weight 4.48
- IFI35: weight 10.60
- MX2: weight 11.82
- SAMHD1: weight 7.13
- ISG15: weight 20.04
- DDX60L: weight 7.20
- IFI6: weight 12.58
- NMI: weight 7.43
- USP18: weight 12.18
- IFIT3: weight 20.59
- IFI16 (interferon gamma inducible protein 16): weight 7.28
- SAMD9: weight 10.43
- EIF2AK2: weight 5.72
- XAF1: weight 8.78
- MX1: weight 19.38
- BST2: weight 8.10
- IFIH1: weight 8.35
- SLC25A28: weight 3.93
- SHFL: weight 5.48
- RTP4: weight 9.45
- TDRD7: weight 6.57
- IFI27 (interferon alpha inducible protein 27): weight 11.20
- IFIT5: weight 7.95
- IFITM1: weight 13.94
- UBE2L6: weight 8.22
- PML: weight 3.61
- BATF2 (basic leucine zipper ATF-like transcription factor 2): weight 8.61
- EPSTI1: weight 12.08
- APOL2 (apolipoprotein L2): weight 3.66
- OASL: weight 12.71
- LAP3: weight 7.38
- SLC15A3: weight 4.26
- IRF7: weight 8.07
- DHX58: weight 4.91
- HELZ2: weight 4.76
- ADAR: weight 3.87
- PARP14: weight 6.40
- TMEM62: weight 2.31
- TRIM14: weight 3.04
- SECTM1: weight 5.99
- RNF114: weight 2.49
- APOL6: weight 6.47
- ETV7: weight 4.78
- TAP2: weight 3.59
- IFIT2: weight 16.19
- PARP9: weight 8.72
- IRF9 (interferon regulatory factor 9): weight 7.53
- PHF11: weight 3.86
- TAP1: weight 9.78
- TRIM5: weight 3.42
- PSMB8: weight 5.87
- TRIM38: weight 3.49
- APOL4: weight 2.51
- PARP12: weight 6.94
- SAMD9L: weight 10.56
- APOBEC3G: weight 2.83
- CMTR1: weight 2.78
- HERC5: weight 9.12
- STAT2: weight 4.15
- OGFR: weight 2.04
- GBP1: weight 10.40
- MYD88: weight 4.30
- TRIM22: weight 10.57
- TMEM140 (transmembrane protein 140): weight 5.11
- RNF213: weight 4.94
- CMPK2: weight 15.93
- LAMP3: weight 9.97
- NLRC5: weight 6.55
- TRANK1: weight 3.59
- ZBP1: weight 1.94
- PRKD2 (protein kinase D2): weight 2.16
- APOL1: weight 5.35
- PSMB9: weight 8.16
- GBP4: weight 8.08
- CYP2J2: weight 2.09
- TRIM25: weight 3.41
- ZC3HAV1: weight 5.13
- ZNFX1 (zinc finger NFX1-type containing 1): weight 6.50
- DTX3L: weight 8.36
- CNP: weight 2.96
- SP140L: weight 2.34
- APOL3: weight 4.85
- CXCL11: weight 15.01
- PLSCR2: weight 1.51
- CASP4: weight 2.43
- IL22RA1: weight 1.82
- TRIM69 (tripartite motif containing 69): weight 3.17
- TLR3: weight 4.43
- PLEKHA4: weight 2.33
- CXCL9 (C-X-C motif chemokine ligand 9): weight 10.70
- WARS1: weight 6.96
- GMPR: weight 3.56
- SERPING1: weight 3.25
- DUOX2: weight 1.80
- TNFSF13B: weight 4.96
- JAK2: weight 2.68
- CASP7: weight 3.43
- AIM2: weight 4.59
- CASP10: weight 1.36
- MLKL: weight 5.45
- ANKFY1 (ankyrin repeat and FYVE domain containing 1): weight 1.49
- IL18BP: weight 1.49
- TRAFD1 (TRAF-type zinc finger domain containing 1): weight 2.63
- BLZF1: weight 1.96
- BCL2L14: weight 2.12
- THEMIS2: weight 3.22
- PARP10: weight 1.84
- LGALS3BP: weight 3.59
- ERAP2: weight 2.68
- N4BP1: weight 2.29
- IL15: weight 4.24
- STARD5: weight 2.95
- TRIM26: weight 2.20
- ZCCHC2: weight 2.19
- RASGRP3: weight 2.61
- NUB1: weight 1.86
- IFITM3: weight 4.80
- HLA-F (major histocompatibility complex, class I, F): weight 2.72
- PLAAT2: weight 1.28
- HLA-E: weight 3.65
- SOCS1: weight 2.62
- ZNF107: weight 1.84
- ISG20: weight 6.95
- TNFSF10: weight 8.61
- IDO1: weight 8.62
- LY6E: weight 3.28
- REC8: weight 1.17
- TENT5A: weight 3.44
- CX3CL1: weight 3.23
- DDO: weight 1.14
- LGALS9: weight 2.30
- IFITM2: weight 3.83
- NAPA: weight 1.93
- LGMN: weight 2.64
- TRIM56: weight 3.34
- GTPBP1: weight 1.25
- PPM1K: weight 2.98
- CARINH: weight 2.23
- B2M: weight 2.19
- DNPEP: weight 1.38
- APOBEC3F: weight 1.42
- PNPT1: weight 5.93
- GCA: weight 2.42
- XRN1: weight 2.99
- LYPD5: weight 1.54
- HDX: weight 2.45
- GBP6: weight 1.79
- PDCD1LG2: weight 2.81
- CD274 (CD274 molecule): weight 7.43
- CD47: weight 1.81
- TLK2: weight 0.96
- MOV10: weight 2.73
- PLAAT4: weight 5.97
- CASP1: weight 3.20
- IL12RB2: weight 2.46
- IRF2: weight 2.90
- TYMP (thymidine phosphorylase): weight 2.65
- PABIR3: weight 1.51
- GBP5: weight 5.91
- IRF1: weight 8.01
- SLFN12: weight 2.05
- EDNRA: weight 1.89
- CTNNBL1: weight 1.32
- NOD2: weight 1.94
- NOD1: weight 1.13
- CBR3: weight 2.21
- SIDT1: weight 1.63
- BTC: weight 1.55
- STX17: weight 1.33
- GNB4: weight 2.47
- CHMP5: weight 1.97
- ART3 (ADP-ribosyltransferase 3 (inactive)): weight 1.64
- UNC93B1: weight 1.23
- IL15RA: weight 3.79
- HAPLN3: weight 2.52
- RBCK1: weight 2.22
- RBM11: weight 1.79
- FCGR1BP: weight 2.03
- BTN3A3: weight 3.19
- SP140: weight 1.19
- CEACAM1: weight 2.27
- IRF8: weight 2.83
- PDZD2: weight 1.79
- CALCOCO2: weight 1.11
- RIPK1: weight 1.71
- C1S: weight 3.25
- USP42: weight 1.18
- ADPRS: weight 2.36
- CASP8: weight 1.18
- TLE4: weight 1.44
- PCGF5: weight 1.70
- ZFYVE26: weight 1.79
- GBP2: weight 5.25
- FBXO6: weight 3.28
- GBP7: weight 1.74
- RABGAP1L: weight 1.18
- WDR25: weight 1.04
- MSRB1 (methionine sulfoxide reductase B1): weight 2.25
- DUOXA2: weight 1.23
- UBD: weight 4.09
- TRIM40: weight 1.29
- FZD5: weight 1.53
- MAK: weight 0.95
- NT5C3A: weight 4.41
- CIMAP1B: weight 1.07
- C2: weight 0.81
- TEX29: weight 1.19
- SPATS2L: weight 2.10
- ZBTB42: weight 1.72
- GSDMD: weight 1.46
- CD38: weight 2.46
- VAMP5: weight 1.38
- ACE2: weight 1.66
- RUBCN: weight 0.85
- IL7 (interleukin 7): weight 2.13
- CNDP2: weight 1.17
- C4orf33: weight 1.24
- SCARB2: weight 1.16
- EHD4: weight 1.70
- PSMB10: weight 3.35
- NDUFA9: weight 1.39
- MCUB: weight 1.94
- MS4A6E (membrane spanning 4-domains A6E): weight 0.98
- ACKR4: weight 1.60
- C1R: weight 3.41
- TMEM106A: weight 1.49
- TASL: weight 1.15
- BTN3A1: weight 1.77
- SHISA5: weight 1.57
- CXorf38: weight 1.64
- PHACTR4: weight 1.69
- CTSS: weight 3.05
- SNX6: weight 1.33
- HLA-DOB: weight 0.84
- HLA-C (major histocompatibility complex, class I, C): weight 3.36
- MOB3C (MOB kinase activator 3C): weight 2.42
- UBQLNL: weight 0.82
- CFH: weight 1.76
- RNF31 (ring finger protein 31): weight 0.98
- ETV6: weight 1.41
- CCL8: weight 5.93
- STK3: weight 0.95
- RIPK2: weight 2.50
- PROCR: weight 1.95
- PSME2: weight 4.54
- GIMAP2: weight 3.06
- RNF19B: weight 3.47
- SERPINB1: weight 1.73
- HSH2D: weight 2.20
- CD74: weight 1.82
- STOML1: weight 0.66
- ABHD16A: weight 0.89
- NUDCD1: weight 2.27
- ASPHD2: weight 1.75
- MMAA: weight 0.98
- UBA6: weight 0.96
- CCL18 (C-C motif chemokine ligand 18): weight 1.07
- STAP1: weight 1.22
- CXCL10 (C-X-C motif chemokine ligand 10): weight 15.33
- HLA-DRA: weight 2.29
- HLA-G: weight 1.92
- PSMA4: weight 1.47
- NAT8B: weight 0.57
- ALPK1: weight 1.05
- PSMA3 (proteasome 20S subunit alpha 3): weight 1.24
- TICAM1: weight 1.34
- USF1: weight 1.02
- ZNF620 (zinc finger protein 620): weight 0.83
- PIK3AP1: weight 1.94
- DNAJA1: weight 2.25
- BAZ2A: weight 0.58
- ATP10A: weight 1.14
- CPEB3 (cytoplasmic polyadenylation element binding protein 3): weight 0.93
- FMR1: weight 1.31
- DCP1A (decapping mRNA 1A): weight 1.63
- PSME1: weight 2.29
- BTN3A2: weight 2.22
- ANGPTL1: weight 1.22
- LMO2: weight 1.65
- RP2: weight 1.13
- OR51L1: weight 1.19
- CTRL: weight 0.76
- DYNLT1: weight 1.69
- BCL2L13: weight 0.82
- GTF2B (general transcription factor IIB): weight 1.49
- LGALS8: weight 1.14
- AZI2: weight 1.04
- STEAP4: weight 2.14
- PARP8: weight 1.23
- LYN (LYN proto-oncogene, Src family tyrosine kinase): weight 1.99
- SBNO2: weight 1.00
- MED25: weight 0.62
- OTUD4: weight 1.01
- FRMD4B: weight 0.90
- CIITA: weight 0.69
- RFX5: weight 1.44
- GNG5: weight 1.09
- PGLYRP4: weight 0.79
- C6orf62: weight 1.32
- SCLT1: weight 1.45
- PSMA2: weight 1.10
- LRRC3: weight 0.83
- TAPBPL: weight 1.65
- MDGA1: weight 0.70
- HLA-B: weight 3.75
- INTS12: weight 1.13
- SCO2: weight 1.45
- VSIG10L: weight 1.52
- STAT3: weight 1.25
- CAND2 (cullin associated and neddylation dissociated 2 (putative)): weight 0.65
- PI4K2B: weight 4.14
- SOCS3: weight 1.91
- KIAA0040: weight 1.71
- ARHGAP20: weight 0.92
- CD164 (CD164 molecule): weight 1.00
- MYCBP2: weight 0.97
- IL1RN: weight 1.99
- SCYL3: weight 1.22
- NBN: weight 1.60
- NECTIN2: weight 1.08
- UBFD1: weight 0.89
- GBP3: weight 4.10
- CCDC68: weight 1.29
- BAK1: weight 1.34
- HCP5: weight 1.41
- MAP2 (microtubule associated protein 2): weight 1.43
- PATL1: weight 1.32
- CGAS: weight 1.46
- CLDN23: weight 1.00
- CSNK1G1: weight 0.75
- ANKRD62: weight 0.85
- C5orf15: weight 0.94
- FLT3LG: weight 1.00
- TTC39B: weight 1.24
- MAB21L2: weight 0.80
- SLC6A14: weight 1.69
- FBXO39: weight 0.59
- ANKRD22: weight 2.18
- VPS9D1: weight 0.91
- SPSB1: weight 1.71
- SLC38A5: weight 2.03
- ACSM5: weight 0.46
- CCR8: weight 0.59
- RBM43: weight 1.75
- SPTLC2: weight 0.84
- APOBEC3D: weight 0.69
- UBA7: weight 3.12
- CCND3: weight 1.21
- STX11: weight 1.83
- CLEC2B: weight 1.46
- CREM: weight 1.33
- CARD11: weight 0.70
- LRRTM2: weight 0.79
- TTC38: weight 0.59
- DAPP1 (dual adaptor of phosphotyrosine and 3-phosphoinositides 1): weight 1.23
- HELB: weight 1.03
- GPR180: weight 1.52
- IFNLR1: weight 0.85
- ERAP1: weight 0.93
- IFI30: weight 5.57
- KRT24: weight 0.71
- MAD2L1BP: weight 0.87
- JADE2: weight 0.97
- IL36RN: weight 0.66
- DYRK4 (dual specificity tyrosine phosphorylation regulated kinase 4): weight 0.92
- LRCH2 (leucine rich repeats and calponin homology domain containing 2): weight 1.52
- FLVCR2: weight 0.95
- NNMT: weight 1.82
- ZRSR2: weight 0.65
- C1QB: weight 0.69
- CHRNA6 (cholinergic receptor nicotinic alpha 6 subunit): weight 0.68
- ELF1: weight 1.38
- RNASE10: weight 0.67
- CTSO: weight 1.72
- PPA1: weight 1.42
- CYTH1: weight 0.81
- CLUHP3: weight 0.78
- FAM20A: weight 1.20
- FAS: weight 2.08
- VSNL1: weight 1.32
- HS3ST1: weight 0.89
- RALA: weight 1.39
- HM13: weight 0.79
- PRRG1: weight 1.14
- PARP4: weight 1.15
- NOS2 (nitric oxide synthase 2): weight 0.51
- C1QC: weight 0.71
- NAT8: weight 1.75
- KRT78: weight 0.64

Genes that fall when the pathway is active (97):
- CLN8 (CLN8 transmembrane ER and ERGIC protein): weight -1.25
- CERK (ceramide kinase): weight -2.28
- CFTR (CF transmembrane conductance regulator): weight -0.73
- ACO1 (aconitase 1): weight -1.43
- ASB1 (ankyrin repeat and SOCS box containing 1): weight -0.94
- SLC10A1 (solute carrier family 10 member 1): weight -0.76
- ZNF589 (zinc finger protein 589): weight -0.90
- DPEP2 (dipeptidase 2): weight -1.23
- SFT2D3 (SFT2 domain containing 3): weight -0.87
- FGFR2 (fibroblast growth factor receptor 2): weight -0.70
- CDHR3 (cadherin related family member 3): weight -0.80
- GYS2 (glycogen synthase 2): weight -0.73
- PHF20 (PHD finger protein 20): weight -0.73
- LRP6 (LDL receptor related protein 6): weight -0.99
- ARB2A (ARB2 cotranscriptional regulator A): weight -1.57
- GRAPL (GRB2 related adaptor protein like): weight -0.66
- NFIA (nuclear factor I A): weight -1.42
- ZHX3 (zinc fingers and homeoboxes 3): weight -0.74
- ZNF850 (zinc finger protein 850): weight -2.16
- TNFRSF10D (TNF receptor superfamily member 10d): weight -1.51
- DSG1 (desmoglein 1): weight -0.86
- DSC1 (desmocollin 1): weight -1.31
- CEP97 (centrosomal protein 97): weight -1.01
- TMEM168 (transmembrane protein 168): weight -1.31
- SBNO1 (strawberry notch homolog 1): weight -0.69
- PDZD8 (PDZ domain containing 8): weight -1.31
- ATPSCKMT (ATP synthase c subunit lysine N-methyltransferase): weight -1.41
- KLF12 (KLF transcription factor 12): weight -0.65
- CDC14A (cell division cycle 14A): weight -0.64
- DNAAF11 (dynein axonemal assembly factor 11): weight -0.85
- ZNF677 (zinc finger protein 677): weight -0.68
- NUDT3 (nudix hydrolase 3): weight -0.95
- TRIP11 (thyroid hormone receptor interactor 11): weight -0.73
- MPHOSPH9 (M-phase phosphoprotein 9): weight -1.33
- ZNF568 (zinc finger protein 568): weight -0.60
- TTC3 (tetratricopeptide repeat domain 3): weight -3.06
- DYNC2H1 (dynein cytoplasmic 2 heavy chain 1): weight -0.88
- GPATCH11 (G-patch domain containing 11): weight -1.80
- C3orf18 (chromosome 3 open reading frame 18): weight -0.65
- SCN8A (sodium voltage-gated channel alpha subunit 8): weight -0.47
- APPL2 (adaptor protein, phosphotyrosine interacting with PH domain and leucine zipper 2): weight -1.50
- KRT1 (keratin 1): weight -1.04
- LHFPL7 (LHFPL tetraspan subfamily member 7): weight -0.96
- STUM (stum, mechanosensory transduction mediator homolog): weight -0.44
- CEP290 (centrosomal protein 290): weight -0.75
- ZNF808 (zinc finger protein 808): weight -1.08
- UGT2B10 (UDP glucuronosyltransferase family 2 member B10): weight -1.81
- ZNF248 (zinc finger protein 248): weight -0.87
- ATXN2 (ataxin 2): weight -0.86
- HAO2 (hydroxyacid oxidase 2): weight -0.46
- ADGRA3 (adhesion G protein-coupled receptor A3): weight -0.98
- HBB (hemoglobin subunit beta): weight -0.71
- SPANXN4 (SPANX family member N4): weight -0.79
- EML5 (EMAP like 5): weight -0.79
- CHD9 (chromodomain helicase DNA binding protein 9): weight -0.90
- PTGDR (prostaglandin D2 receptor): weight -0.41
- MPP7 (MAGUK p55 scaffold protein 7): weight -1.26
- PIK3C2G (phosphatidylinositol-4-phosphate 3-kinase catalytic subunit type 2 gamma): weight -0.67
- TGFBRAP1 (transforming growth factor beta receptor associated protein 1): weight -0.87
- EXPH5 (exophilin 5): weight -0.95
- TAS2R31 (taste 2 receptor member 31): weight -2.38
- ZMYND11 (zinc finger MYND-type containing 11): weight -0.74
- CHP2 (calcineurin like EF-hand protein 2): weight -0.49
- ZNF10 (zinc finger protein 10): weight -0.65
- UGT3A1 (UDP glycosyltransferase family 3 member A1): weight -0.52
- AKAP9 (A-kinase anchoring protein 9): weight -0.96
- TAS2R19 (taste 2 receptor member 19): weight -0.65
- SIK2 (salt inducible kinase 2): weight -0.66
- HNRNPA0 (heterogeneous nuclear ribonucleoprotein A0): weight -0.98
- CYREN (cell cycle regulator of NHEJ): weight -0.99
- F13B (coagulation factor XIII B chain): weight -0.56
- LGI1 (leucine rich glioma inactivated 1): weight -0.65
- S1PR1 (sphingosine-1-phosphate receptor 1): weight -0.93
- OCR1: weight -0.95
- SOS2 (SOS Ras/Rho guanine nucleotide exchange factor 2): weight -0.90
- PREPL (prolyl endopeptidase like): weight -1.02
- P2RY8 (P2Y receptor family member 8): weight -1.34
- APC (APC regulator of Wnt signaling pathway): weight -0.74
- TAS2R20 (taste 2 receptor member 20): weight -1.80
- RDH16 (retinol dehydrogenase 16): weight -0.58
- CASD1 (CAS1 domain sialic acid O acetyltransferase 1): weight -0.77
- AKAP11 (A-kinase anchoring protein 11): weight -0.87
- CD52 (CD52 molecule): weight -0.78
- MAPKAPK5-AS1 (MAPKAPK5 antisense RNA 1): weight -0.92
- ZFP37 (ZFP37 zinc finger protein): weight -0.81
- SLC17A3 (solute carrier family 17 member 3): weight -0.55
- TAT (tyrosine aminotransferase): weight -0.41
- OSBPL8 (oxysterol binding protein like 8): weight -1.01
- AGAP1 (ArfGAP with GTPase domain, ankyrin repeat and PH domain 1): weight -0.99
- ATM (ATM serine/threonine kinase): weight -0.94
- FAHD2A (fumarylacetoacetate hydrolase domain containing 2A): weight -0.56
- PBX3 (PBX homeobox 3): weight -1.25
- CCDC66 (coiled-coil domain containing 66): weight -0.91
- ARHGAP35 (Rho GTPase activating protein 35): weight -0.71
- PGAP4 (post-GPI attachment to proteins GalNAc transferase 4): weight -0.83
- PABPC4 (poly(A) binding protein cytoplasmic 4): weight -1.03
- ANKMY1 (ankyrin repeat and MYND domain containing 1): weight -0.34

Pathway: JAK-STAT
